# 9-ING-41_HT-29

Organism: Homo sapiens
Source: Harmonizome dataset Tahoe Therapeutics Tahoe 100M Perturbation Atlas
Set type: drug perturbation
Association: gene-drug perturbation associations by differential expression of gene following drug perturbation
Measurement: gene expression by RNA-seq

9-ING-41 perturbation in HT-29 cell line (Tahoe Therapeutics)

Increased expression (100):
- SLC12A2 (solute carrier family 12 member 2)
- TPT1 (tumor protein, translationally-controlled 1)
- NTN4 (netrin 4)
- PITPNC1 (phosphatidylinositol transfer protein cytoplasmic 1)
- ST3GAL1 (ST3 beta-galactoside alpha-2,3-sialyltransferase 1)
- B4GALT5 (beta-1,4-galactosyltransferase 5)
- TNFRSF21 (TNF receptor superfamily member 21)
- AHNAK (AHNAK nucleoprotein)
- MKI67 (marker of proliferation Ki-67)
- RPS6 (ribosomal protein S6)
- FTL (ferritin light chain)
- ROCK2 (Rho associated coiled-coil containing protein kinase 2)
- GAPDH (glyceraldehyde-3-phosphate dehydrogenase)
- BCL2L1 (BCL2 like 1)
- PDZD8 (PDZ domain containing 8)
- ATP1B1 (ATPase Na+/K+ transporting subunit beta 1)
- MYH14 (myosin heavy chain 14)
- B2M (beta-2-microglobulin)
- EEF2 (eukaryotic translation elongation factor 2)
- NFAT5 (nuclear factor of activated T cells 5)
- SMAD3 (SMAD family member 3)
- DST (dystonin)
- BPTF (bromodomain PHD finger transcription factor)
- ABCC3 (ATP binding cassette subfamily C member 3)
- LYZ (lysozyme)
- PTMA (prothymosin alpha)
- NSMCE2 (NSE2 SUMO ligase component of SMC5/6 complex)
- PPARG (peroxisome proliferator activated receptor gamma)
- UTRN (utrophin)
- RPS8 (ribosomal protein S8)
- CENPF (centromere protein F)
- CD2AP (CD2 associated protein)
- PATJ (PATJ crumbs cell polarity complex component)
- MMP7 (matrix metallopeptidase 7)
- TMC5 (transmembrane channel like 5)
- ZMYND8 (zinc finger MYND-type containing 8)
- TOP2A (DNA topoisomerase II alpha)
- DCBLD2 (discoidin, CUB and LCCL domain containing 2)
- EIF1 (eukaryotic translation initiation factor 1)
- ACTG1 (actin gamma 1)
- RPL13A (ribosomal protein L13a)
- RAB10 (RAB10, member RAS oncogene family)
- ARHGAP29 (Rho GTPase activating protein 29)
- RPS2 (ribosomal protein S2)
- MLLT3 (MLLT3 super elongation complex subunit)
- DNM2 (dynamin 2)
- ETV6 (ETS variant transcription factor 6)
- ITGA1 (integrin subunit alpha 1)
- PLK2 (polo like kinase 2)
- GCC2 (GRIP and coiled-coil domain containing 2)
- ERBIN (erbb2 interacting protein)
- ARHGAP23 (Rho GTPase activating protein 23)
- LIMA1 (LIM domain and actin binding 1)
- TAF15 (TATA-box binding protein associated factor 15)
- RPS12 (ribosomal protein S12)
- TXNIP (thioredoxin interacting protein)
- EIF3A (eukaryotic translation initiation factor 3 subunit A)
- CD44 (CD44 molecule (IN blood group))
- CDC42BPA (CDC42 binding protein kinase alpha)
- TCF12 (transcription factor 12)
- HSP90AB1 (heat shock protein 90 alpha family class B member 1)
- RAD21 (RAD21 cohesin complex component)
- RBMS2 (RNA binding motif single stranded interacting protein 2)
- ARL6IP1 (ARL6 interacting reticulophagy regulator 1)
- SET (SET nuclear proto-oncogene)
- EIF2S2 (eukaryotic translation initiation factor 2 subunit beta)
- RPS3 (ribosomal protein S3)
- RPL4 (ribosomal protein L4)
- NPEPPS (aminopeptidase puromycin sensitive)
- RERE (arginine-glutamic acid dipeptide repeats)
- NECTIN2 (nectin cell adhesion molecule 2)
- NIPBL (NIPBL cohesin loading factor)
- CLIC5 (CLIC family member 5)
- SLC7A1 (solute carrier family 7 member 1)
- ITGA3 (integrin subunit alpha 3)
- TPX2 (TPX2 microtubule nucleation factor)
- HNRNPU (heterogeneous nuclear ribonucleoprotein U)
- ASAP2 (ArfGAP with SH3 domain, ankyrin repeat and PH domain 2)
- WWC1 (WW and C2 domain containing 1)
- NF1 (neurofibromin 1)
- PYGB (glycogen phosphorylase B)
- SERPINA1 (serpin family A member 1)
- ITSN2 (intersectin 2)
- CUX1 (cut like homeobox 1)
- CFTR (CF transmembrane conductance regulator)
- SERINC5 (serine incorporator 5)
- SPTBN1 (spectrin beta, non-erythrocytic 1)
- EIF4A2 (eukaryotic translation initiation factor 4A2)
- SULT2B1 (sulfotransferase family 2B member 1)
- NXN (nucleoredoxin)
- SMYD3 (SET and MYND domain containing 3)
- RACK1 (receptor for activated C kinase 1)
- PI3 (peptidase inhibitor 3)
- TRIM56 (tripartite motif containing 56)
- PAPSS2 (3'-phosphoadenosine 5'-phosphosulfate synthase 2)
- WAC (WW domain containing adaptor with coiled-coil)
- LOC102724023 (glutamine amidotransferase class 1 domain containing 3B)
- NPM1 (nucleophosmin 1)
- ADGRG6 (adhesion G protein-coupled receptor G6)
- EHBP1 (EH domain binding protein 1)

Decreased expression (100):
- NDRG1 (N-myc downstream regulated 1)
- CD55 (CD55 molecule (Cromer blood group))
- FOSB (FosB proto-oncogene, AP-1 transcription factor subunit)
- EGR1 (early growth response 1)
- EZR (ezrin)
- FRY (FRY microtubule binding protein)
- SLC2A1 (solute carrier family 2 member 1)
- ANXA2 (annexin A2)
- FTH1 (ferritin heavy chain 1)
- ZSWIM6 (zinc finger SWIM-type containing 6)
- GPRC5A (G protein-coupled receptor class C group 5 member A)
- INTS6 (integrator complex subunit 6)
- VEGFA (vascular endothelial growth factor A)
- ADARB1 (adenosine deaminase RNA specific B1)
- HMGCS1 (3-hydroxy-3-methylglutaryl-CoA synthase 1)
- HSP90B1 (heat shock protein 90 beta family member 1)
- TRIB1 (tribbles pseudokinase 1)
- PRELID2 (PRELI domain containing 2)
- ACTN4 (actinin alpha 4)
- LDHA (lactate dehydrogenase A)
- GMDS (GDP-mannose 4,6-dehydratase)
- MUC5AC (mucin 5AC, oligomeric mucus/gel-forming)
- TUFT1 (tuftelin 1)
- FBXO32 (F-box protein 32)
- CYP3A5 (cytochrome P450 family 3 subfamily A member 5)
- FOS (Fos proto-oncogene, AP-1 transcription factor subunit)
- NFKBIZ (NFKB inhibitor zeta)
- PTPRK (protein tyrosine phosphatase receptor type K)
- VCL (vinculin)
- TMSB10 (thymosin beta 10)
- TRPS1 (transcriptional repressor GATA binding 1)
- ABHD2 (abhydrolase domain containing 2, acylglycerol lipase)
- ADIPOR2 (adiponectin receptor 2)
- CYSTM1 (cysteine rich transmembrane module containing 1)
- CCSER1 (coiled-coil serine rich protein 1)
- MCL1 (MCL1 apoptosis regulator, BCL2 family member)
- EXT1 (exostosin glycosyltransferase 1)
- PDE4D (phosphodiesterase 4D)
- P4HB (prolyl 4-hydroxylase subunit beta)
- FNDC3B (fibronectin type III domain containing 3B)
- ARHGAP26 (Rho GTPase activating protein 26)
- GCNT3 (glucosaminyl (N-acetyl) transferase 3, mucin type)
- BBX (BBX high mobility group box domain containing)
- SCD (stearoyl-CoA desaturase)
- ESYT2 (extended synaptotagmin 2)
- GARS1 (glycyl-tRNA synthetase 1)
- LAMA4 (laminin subunit alpha 4)
- TM4SF4 (transmembrane 4 L six family member 4)
- EMP1 (epithelial membrane protein 1)
- TMTC2 (transmembrane O-mannosyltransferase targeting cadherins 2)
- RTN4 (reticulon 4)
- CEMIP2 (cell migration inducing hyaluronidase 2)
- S100A10 (S100 calcium binding protein A10)
- AGR2 (anterior gradient 2, protein disulphide isomerase family member)
- HSPA5 (heat shock protein family A (Hsp70) member 5)
- PELI1 (pellino E3 ubiquitin protein ligase 1)
- ASNS (asparagine synthetase (glutamine-hydrolyzing))
- MBNL2 (muscleblind like splicing regulator 2)
- ARF4 (ARF GTPase 4)
- INSIG1 (insulin induced gene 1)
- ATF3 (activating transcription factor 3)
- KMT2C (lysine methyltransferase 2C)
- ERO1A (endoplasmic reticulum oxidoreductase 1 alpha)
- TSC22D2 (TSC22 domain family member 2)
- FOSL1 (FOS like 1, AP-1 transcription factor subunit)
- MYADM (myeloid associated differentiation marker)
- ANXA1 (annexin A1)
- MORF4L2 (mortality factor 4 like 2)
- TXNRD1 (thioredoxin reductase 1)
- SAMD12 (sterile alpha motif domain containing 12)
- AGAP1 (ArfGAP with GTPase domain, ankyrin repeat and PH domain 1)
- CCNL1 (cyclin L1)
- POTEF (POTE ankyrin domain family member F)
- RASEF (RAS and EF-hand domain containing)
- TMOD3 (tropomodulin 3)
- ATXN1 (ataxin 1)
- EFNA5 (ephrin A5)
- LMNA (lamin A/C)
- SRRM2 (serine/arginine repetitive matrix 2)
- WASF2 (WASP family member 2)
- LOC112694756 (uncharaterized LOC112694756)
- PPP1R15B (protein phosphatase 1 regulatory subunit 15B)
- DSTN (destrin, actin depolymerizing factor)
- IFRD1 (interferon related developmental regulator 1)
- RPL18 (ribosomal protein L18)
- PCSK5 (proprotein convertase subtilisin/kexin type 5)
- KRT20 (keratin 20)
- SDCBP (syndecan binding protein)
- SNX14 (sorting nexin 14)
- PLOD2 (procollagen-lysine,2-oxoglutarate 5-dioxygenase 2)
- UGT1A6 (UDP glucuronosyltransferase family 1 member A6)
- NT5DC3 (5'-nucleotidase domain containing 3)
- RPL21 (ribosomal protein L21)
- FOXO3 (forkhead box O3)
- MARCHF3 (membrane associated ring-CH-type finger 3)
- GSK3B (glycogen synthase kinase 3 beta)
- DDX5 (DEAD-box helicase 5)
- PKM (pyruvate kinase M1/2)
- PFN1 (profilin 1)
- EPB41L5 (erythrocyte membrane protein band 4.1 like 5)
